Gene set: isoconazole-2218
Species: Homo sapiens
Database: Harmonizome dataset CMAP Signatures of Differentially Expressed Genes for Small Molecules
Set type: small molecule perturbation
Association: gene-small molecule associations by differential expression of gene following small molecule perturbation
Measurement: gene expression by microarray

Increased expression (99):
- ADPRM (ADP-ribose/CDP-alcohol diphosphatase, manganese dependent)
- AKR1C1 (aldo-keto reductase family 1 member C1)
- ANGEL2 (angel homolog 2)
- ARFGEF2 (ARF guanine nucleotide exchange factor 2)
- ARVCF (ARVCF delta catenin family member)
- ATF3 (activating transcription factor 3)
- BDKRB2 (bradykinin receptor B2)
- BMP8B (bone morphogenetic protein 8b)
- BTBD8 (BTB domain containing 8)
- BTNL3 (butyrophilin like 3)
- CACNB1 (calcium voltage-gated channel auxiliary subunit beta 1)
- CASP1 (caspase 1)
- CD47 (CD47 molecule)
- CFAP45 (cilia and flagella associated protein 45)
- CGA (glycoprotein hormones, alpha polypeptide)
- CHAC1 (ChaC glutathione specific gamma-glutamylcyclotransferase 1)
- CLCN4 (Cl-/H+ antiporter 4)
- COL1A1 (collagen type I alpha 1 chain)
- CPEB3 (cytoplasmic polyadenylation element binding protein 3)
- CTH (cystathionine gamma-lyase)
- CYP1A1 (cytochrome P450 family 1 subfamily A member 1)
- DDIT3 (DNA damage inducible transcript 3)
- DDIT4 (DNA damage inducible transcript 4)
- DGCR2 (DiGeorge syndrome critical region gene 2)
- DLX2 (distal-less homeobox 2)
- DOK1 (docking protein 1)
- DUSP4 (dual specificity phosphatase 4)
- EFNB3 (ephrin B3)
- EGR1 (early growth response 1)
- FOS (Fos proto-oncogene, AP-1 transcription factor subunit)
- FZR1 (fizzy and cell division cycle 20 related 1)
- GEM (GTP binding protein overexpressed in skeletal muscle)
- GPM6A (glycoprotein M6A)
- HBEGF (heparin binding EGF like growth factor)
- HFE (homeostatic iron regulator)
- HLA-DOA (major histocompatibility complex, class II, DO alpha)
- HPS1 (HPS1 biogenesis of lysosomal organelles complex 3 subunit 1)
- HS3ST3A1 (heparan sulfate-glucosamine 3-sulfotransferase 3A1)
- HSPA6 (heat shock protein family A (Hsp70) member 6)
- IFIT1 (interferon induced protein with tetratricopeptide repeats 1)
- IKZF1 (IKAROS family zinc finger 1)
- INHBE (inhibin subunit beta E)
- ITGAM (integrin subunit alpha M)
- JUN (Jun proto-oncogene, AP-1 transcription factor subunit)
- KANSL1L (KAT8 regulatory NSL complex subunit 1 like)
- KIFC3 (kinesin family member C3)
- KIZ (kizuna centrosomal protein)
- KLHL20 (kelch like family member 20)
- KLHL29 (kelch like family member 29)
- LARP6 (La ribonucleoprotein 6, translational regulator)
- LRP12 (LDL receptor related protein 12)
- LTB4R (leukotriene B4 receptor)
- MAFF (MAF bZIP transcription factor F)
- MALL (mal, T cell differentiation protein like)
- MATN3 (matrilin 3)
- MLXIP (MLX interacting protein)
- MYCNOS (MYCN opposite strand)
- NAALAD2 (N-acetylated alpha-linked acidic dipeptidase 2)
- NDNF (neuron derived neurotrophic factor)
- NR4A1 (nuclear receptor subfamily 4 group A member 1)
- NR4A2 (nuclear receptor subfamily 4 group A member 2)
- NR4A3 (nuclear receptor subfamily 4 group A member 3)
- NUP188 (nucleoporin 188)
- OR1D2 (olfactory receptor family 1 subfamily D member 2)
- PHF8 (PHD finger protein 8)
- PLEKHF1 (pleckstrin homology and FYVE domain containing 1)
- PLK3 (polo like kinase 3)
- PMAIP1 (phorbol-12-myristate-13-acetate-induced protein 1)
- PPP1R15A (protein phosphatase 1 regulatory subunit 15A)
- PTGER2 (prostaglandin E receptor 2)
- RAB33A (RAB33A, member RAS oncogene family)
- RBFOX1 (RNA binding fox-1 homolog 1)
- RBM5 (RNA binding motif protein 5)
- REEP2 (receptor accessory protein 2)
- RGS2 (regulator of G protein signaling 2)
- RNASE4 (ribonuclease A family member 4)
- RND1 (Rho family GTPase 1)
- RPS6KA2 (ribosomal protein S6 kinase A2)
- S100A8 (S100 calcium binding protein A8)
- SERHL2 (serine hydrolase like 2)
- SH2B1 (SH2B adaptor protein 1)
- SH3BP2 (SH3 domain binding protein 2)
- SHFL (shiftless antiviral inhibitor of ribosomal frameshifting)
- SLC17A7 (solute carrier family 17 member 7)
- SLC7A11 (solute carrier family 7 member 11)
- SOS2 (SOS Ras/Rho guanine nucleotide exchange factor 2)
- SOX9 (SRY-box transcription factor 9)
- SRD5A3 (steroid 5 alpha-reductase 3)
- TCF12 (transcription factor 12)
- TENT5C (terminal nucleotidyltransferase 5C)
- TIMP3 (TIMP metallopeptidase inhibitor 3)
- TMEM209 (transmembrane protein 209)
- TNFAIP3 (TNF alpha induced protein 3)
- TRMO (tRNA methyltransferase O)
- WNT5A (Wnt family member 5A)
- XRCC6 (X-ray repair cross complementing 6)
- XYLB (xylulokinase)
- ZBTB22 (zinc finger and BTB domain containing 22)
- ZFP36L1 (ZFP36 like 1 zinc finger CCCH-type)

Decreased expression (98):
- TNS2 (tensin 2)
- RNF208 (ring finger protein 208)
- NOL10 (nucleolar protein 10)
- SPRYD7 (SPRY domain containing 7)
- CYP2B7P (cytochrome P450 family 2 subfamily B member 7, pseudogene)
- SUZ12P1 (SUZ12 pseudogene 1)
- ADGRE5 (adhesion G protein-coupled receptor E5)
- STAG3L4 (STAG3 cohesin complex component like 4 (pseudogene))
- XRCC2 (X-ray repair cross complementing 2)
- ACADS (acyl-CoA dehydrogenase short chain)
- DNAJC28 (DnaJ heat shock protein family (Hsp40) member C28)
- PRELID3A (PRELI domain containing 3A)
- APOLD1 (apolipoprotein L domain containing 1)
- TMEM121 (transmembrane protein 121)
- OR2F1 (olfactory receptor family 2 subfamily F member 1)
- HNRNPA3P1 (heterogeneous nuclear ribonucleoprotein A3 pseudogene 1)
- PIP5K1C (phosphatidylinositol-4-phosphate 5-kinase type 1 gamma)
- LHX6 (LIM homeobox 6)
- CORT (cortistatin)
- GABBR1 (gamma-aminobutyric acid type B receptor subunit 1)
- RCAN3 (regulator of calcineurin 3)
- ZNF37BP (zinc finger protein 37B, pseudogene)
- MAB21L4 (mab-21 like 4)
- H1-3 (H1.3 linker histone, cluster member)
- FBXL7 (F-box and leucine rich repeat protein 7)
- B3GNT3 (UDP-GlcNAc:betaGal beta-1,3-N-acetylglucosaminyltransferase 3)
- SGTA (small glutamine rich tetratricopeptide repeat co-chaperone alpha)
- HOXA4 (homeobox A4)
- DTX2 (deltex E3 ubiquitin ligase 2)
- C5AR2 (complement C5a receptor 2)
- EPPK1 (epiplakin 1)
- PLA2G4C (phospholipase A2 group IVC)
- LY6G6C (lymphocyte antigen 6 family member G6C)
- LCP1 (lymphocyte cytosolic protein 1)
- TAB1 (TGF-beta activated kinase 1 (MAP3K7) binding protein 1)
- GPRC5D (G protein-coupled receptor class C group 5 member D)
- SETD1A (SET domain containing 1A, histone lysine methyltransferase)
- S100A9 (S100 calcium binding protein A9)
- MTA2 (metastasis associated 1 family member 2)
- LRP5L (LDL receptor related protein 5 like (pseudogene))
- RAB3A (RAB3A, member RAS oncogene family)
- SLC5A5 (solute carrier family 5 member 5)
- GSTM5 (glutathione S-transferase mu 5)
- CACNA1H (calcium voltage-gated channel subunit alpha1 H)
- HCFC1 (host cell factor C1)
- MAGEB2 (MAGE family member B2)
- ZNF85 (zinc finger protein 85)
- CALML5 (calmodulin like 5)
- FBXO31 (F-box protein 31)
- CBLIF (cobalamin binding intrinsic factor)
- SLC9A2 (solute carrier family 9 member A2)
- SDC3 (syndecan 3)
- ETAA1 (ETAA1 activator of ATR kinase)
- CDH10 (cadherin 10)
- CYP4F11 (cytochrome P450 family 4 subfamily F member 11)
- SIPA1 (signal-induced proliferation-associated 1)
- SIRT6 (sirtuin 6)
- SLC38A12 (solute carrier family 38 member 12)
- TMPRSS4 (transmembrane serine protease 4)
- MYOZ1 (myozenin 1)
- GABRB2 (gamma-aminobutyric acid type A receptor subunit beta2)
- KDM8 (lysine demethylase 8 (putative))
- GALNT12 (polypeptide N-acetylgalactosaminyltransferase 12)
- TGFBRAP1 (transforming growth factor beta receptor associated protein 1)
- UNC119 (unc-119 lipid binding chaperone)
- SLC16A10 (solute carrier family 16 member 10)
- ZIC3 (Zic family zinc finger 3)
- ALS2CL (ALS2 C-terminal like)
- GLRA1 (glycine receptor alpha 1)
- EPB41L5 (erythrocyte membrane protein band 4.1 like 5)
- IQSEC2 (IQ motif and Sec7 domain ArfGEF 2)
- SLC43A1 (solute carrier family 43 member 1)
- ETNK2 (ethanolamine kinase 2)
- GSTCD (glutathione S-transferase C-terminal domain containing)
- KRT15 (keratin 15)
- GRPR (gastrin releasing peptide receptor)
- TAF13 (TATA-box binding protein associated factor 13)
- NIPAL2 (NIPA like domain containing 2)
- DCAF13 (DDB1 and CUL4 associated factor 13)
- GUSBP3 (GUSB pseudogene 3)
- GNG4 (G protein subunit gamma 4)
- CD80 (CD80 molecule)
- LINC00597 (long independently transcribed non-coding RNA 597)
- SPACA9 (sperm acrosome associated 9)
- SCML2 (Scm polycomb group protein like 2)
- CLGN (calmegin)
- RHPN1-AS1 (RHPN1 antisense RNA 1)
- ROBO3 (roundabout guidance receptor 3)
- DNM1 (dynamin 1)
- ZNF804A (zinc finger protein 804A)
- LOC100287590
- ANXA2P3 (annexin A2 pseudogene 3)
- WNT10B (Wnt family member 10B)
- PPP2R3B (protein phosphatase 2 regulatory subunit B''beta)
- RAD54L2 (RAD54 like 2)
- B3GALT4 (beta-1,3-galactosyltransferase 4)
- STAG3 (STAG3 cohesin complex component)
- STMN3 (stathmin 3)
